quercetin DB04216 mouse GSE38136 sample 3438
Mus musculus, Enrichr library Drug Perturbations from GEO

Study: GSE38136
Set type: genes differentially expressed after treatment with a drug or compound
Resource: http://www.ncbi.nlm.nih.gov/geo/

Up-regulated or higher (254):
Acaa1b, Klf9, Cdo1, Hspd1, Gstp1, Pgrmc1, Rcl1, Alad, Chchd10, Reep6, Abcc3, Rps14, Phyh, Spp1, Retsat, Etfb, Cox7a2, Gm10221, Gc, Tm7sf2, Csad, Cyp8b1, Rpl37a, Rpl17-ps10, Rpl13,
Ttr, Tacc2, Rheb, Serpina1c, Nat8f2, Serpina3m, E430024C06RIK, Bhlhe40, Slc38a3, Cxcl1, Ces1f, Foxa3, Nr1i3, BC094435, Prdx1, Rbp4, Ces1e, LOC100048884, Uqcr10, Aass, Hadhb, Gm4076, Rpl36a, Hint1, Rdh9,
Actg1, Hmgcs1, Alb, Dbi, Apcs, Ndufv2, Hadh, Aldh6a1, Creb3l3, Slc25a13, Cyp2a5, Dnaja1, St3gal5, Rpl37rt, 1200015M12Rik, Akr1c14, Abcb4, Rpl17-ps9, Rnase4, Ephx1, Fabp1, Idi1, Apoc1, Upb1, Xbp1,
Eci2, Hacd3, Cmbl, Lpin1, Cox19, Apoa1, Ech1, Stbd1, Steap4, Acat1, Slc2a2, Gpx4, Uqcrb, Ces1c, Cyb5a, Crot, Akr1a1, Krt8, Gabarap, Cebpb, Serpina10, Hpd, Fdx1, Hbb-b1, Sgk2,
Tnfrsf12a, Acsl1, Acox1, Ube2d3, Pon1, Saa2, Msmo1, 1810055G02Rik, Acaa1a, Acad11, Nr1d2, Akr1c13, Slc25a47, Kxd1, Naca, Gstt2, Akr1c12, Cpt1a, Rpl28, Hmgcs2, Hp, Ldha, Neat1, Lamp1, Dbp,
Etfbkmt, Apoa2, H6pd, Plin2, Gm8225, Gm10268, Ephx2, Lcn2, Ddt, Ces1d, Mknk2, Hamp, Azgp1, Vnn1, Rpl39, Hba-a2, Rpl32, Fam107b, Retreg1, Mt2, Serpina3n, Uox, Fga, Dstn, Serpina7,
Irgm2, Bnip3, Apoh, Wfdc21, B2m, Id2, Hmgn1, Chdh, Aox1, H3f3b, Rps11, Cfhr1, Hnf4a, Cyp2d9, Mgst1, Gnmt, Lamp2, Nop10, Rpl10a, Ppia, Serpina6, Cox6b1, Kng1, Serpina1a, Selenbp1,
Grn, Rps27l, Saa4, Msrb1, Aldh1a1, Grhpr, Tmem120a, Arg1, Tdo2, Atox1, Eci1, Cish, Agmat, Cebpa, Mup2, Acadm, Hrg, Clu, Ugt1a10, Lrg1, Slc25a20, Rps26, Gpt2, Etnk2, Serpina4-ps1,
Psmb4, Gabarapl1, Ndrg2, Por, Gstm1, Tcl1b3, Ces1g, Upp2, Ttpa, Ces3b, Igfbp4, Phlda1, Krt18, Gm13363, Stard10, Ubb-ps, Agxt, Acadvl, Dcaf11, Rps27rt, Gm16409, Selenop, Eva1a, Rps27a, Fth1,
Socs3, Ndufc2, Apoc4, LOC100503721, Oat, Ptp4a1, Map1lc3b, Mat1a, Hpn, Acox2, Dhrs4, Saa1, Gjb2, Pebp1, Rpl38, Aldh3a2, Slc27a2, Raet1a, Acadl, Ugdh, Morf4l1-ps1, Mt1, Srsf5, Fcgrt, Fkbp8,
Nlrp12, Fgl1, Thrsp, Pex11a

Down-regulated or lower (344):
Agt, Ppib, Rida, Pck1, Actb, Kyat3, GM3601, Hspa5, Ndufs7, Rarres2, Laptm4a, Tars1, Apom, Cyp2c68, Ndufa8, Cyp3a25, Atp5f1a, Zfp36l1, Aldh8a1, Ndufa10, Mtarc1, Cfi, Fn1, Elovl5, Glo1,
Clpx, C2, Btg1, Cox5a, Ndufb11, Fau, Slc35b1, Derl2, Osgin1, C4bp, Gm12508, Slc27a5, Fabp2, Vtn, Dap, Pigr, Angptl8, Nfil3, Slc25a30, Mup7, Psenen, Ddx3x, Elovl2, Rplp1, Arf1,
Rps21, Ugt2b1, Cyp2c29, Khk, Mug3-ps, Slc60a2-ps1, Nit2, Psen2, Cyp2f2, Cldn12, Trf, Dnajb1, F13b, Rnf149, C8a, Hsd11b1, Ctsl, Vkorc1, Hsd3b3, Lgals8, C8g, Pygl, Tsc22d3, Nme2, Acat2,
Gstt1, Cyp2a12, Mdh1, Hsp90b1, C4b, Cpb2, Ces2a, Atp5f1b, Hsd3b5, Bhmt, Ugp2, Plg, Cyp2e1, Lap3, Cps1, Hc, Col18a1, Hsd3b6, Suclg1, Ndufa12, Fbp1, G6pc1, Ndufa1, Sult1a1, Pdia6,
Srebf1, Elovl3, Inhca, Adipor2, Gm13430, C9, Coxfa4, Sult1d1, Cyp2d26, Gclc, Rpl8, Mal2, Slc25a15, Dynll2, Rpl22l1, P4hb, Irs1, Itih3, Rpl41, Psma5, Lifr, H2ac23, Atf5, Tle5, Hal,
Apon, Ppara, Nr0b2, Paqr9, Evi5, Cp, Pdia3, Herpud1, Rps6-ps4, Ggact, Asgr1, Dnajb9, Apoa5, Eif4a2, Enpep, Slc22a30, AY036118, Aldob, Orm1, Selenos, Rps12, Itih1, Aox3, Atp5pd, Acsl5,
Mbl2, Tfpi2, Pdcd4, Pah, Cyp4f14, Sec61g, Hsp90ab1, Ndufa6, Spcs2, Pcyt2, Srp9, Eif5a, Slc66a2, Cd164, Sco2, Cyp2c39, Inmt, Calr, Tsc22d1, Rpn1, Afm, Igf1, Tmt1a3, Atp5pf, Rnf125,
Errfi1, Zfp36, Pipox, Slco1b2, Pgam1, Insig2, Sdc2, F10, Ece1, Slco1a1, Hagh, Tkt, Tmt1a, Hnrnpab, Rgs16, Ndufs2, Ddc, Tomm6, Klkb1, Gapdh, Ambp, Klf15, Rpl13a, Skp1, Adh1,
Rpl6, Dusp6, BC052688, Comt, Bkgd, Aadac, Ndufa13, Hgd, Rps9, Sec14l2, Serpinf2, Ghr, C3, Tuba1b, Dad1, Mcfd2, Glul, Ubc, Ptma, Nipsnap1, Mup3, Angptl3, Apoa4, Pklr, Abcb11,
Akr1c6, Etfa, Slc10a1, Me1, Hpx, Cyp3a11, H1f2, C8b, Ass1, Ssr3, Sdhb, G0s2, Leap2, Pzp2, GM20253, Serpinc1, Gjb1, Eif3i, Lipc, Tuba4a, Ero1a, Apof, Lgals9, Rps8, Rsrp1,
Serp1, Fermt2, Rps3a1, Lactb2, Ppp1r3b, Apob, Cpn2, Smagp, Rpl23a, Ahcy, Serping1, Slc22a7, Mup10, Agpat2, Keg1, Atp5mc1, Tubb2a, Gm16374, Manf, Cela1, Cyc1, Sephs2, Gstm6, Vcp, Prkd3,
Gstz1, Nudt7, Shmt1, Uqcr11, Cyp7b1, Eno1b, Cyp2d10, Gsta3, Maob, Ftl1, Tat, Hspa1b, Elovl6, Hao1, Coq8a, Prdx3, Sar1b, Ndufv3, Got1, Apoc2, Depp1, Atp5me, Hacl1, Pnrc1, Aqp8,
Sc5d, Hsd3b7, Bhmt2, Fasn, Otc, Gpx1, Lman1, Hgfac, Nrn1, Qdpr, Mreg, Pcbd1, Cald1, Obp2a, Atp5f1d, Scd1, Apoc3, Cmpk1, Pnpla7, Ces2e, Ttc39c, Crp, Ifitm3, Arrdc3, Cyp2j5,
Asl, Cope, Ctnnb1, Ndufb5, Ywhae, Serpinf1, Tram1, Apoe, Sigmar1, Mug1, Fmo1, Ppp1r3c, Cideb, Dusp1, Cyp2c70, Gulo, Gpi1, Slc30a10, Pgk1
